Organism: Homo sapiens
Source: Enrichr library RNAseq Automatic GEO Signatures Human
Set type: genes differentially expressed between conditions of a GEO RNA-seq study

Up-regulated or higher (250):
ABHD4, ABLIM1, ACACA, ACAT2, ACLY, ACSS2, ADM, AHSA2P, AK4, ALAS1, ALDOC, AMTN, ANGPTL4, ANKZF1, ARID2, ARLN, ATOSA, ATP7A, AZIN2, BHLHE40, BHLHE41, BMF, BNIP3, BNIP3L, BTAF1,
BTG1, C1RL, CA9, CALCOCO1, CAMK1D, CCDC88B, CCNG2, CDK18, CDKN2B, CDON, CERT1, CHD2, CILK1, CLCN6, CLIP3, CLK1, CLK4, CLSTN2, CYP51A1, CYTH2, DBP, DDIT4, DEPP1, DHCR24, DHCR7,
DIPK2A, DTNA, DYNC2I1, EBP, EFNA3, EFNB3, EGLN1, ENO2, EPHB3, ERO1A, ETV1, FADS1, FADS2, FAM117B, FAM162A, FAM229A, FASN, FAXDC2, FBXO32, FDFT1, FDPS, FER1L4, FILIP1L, FOXO3, FRYL,
GABARAPL1, GEM, GFPT2, GOLGA6L4, GOLGA8B, GPNMB, GPR146, H3C6, HBP1, HHIP, HK2, HMGCR, HMGCS1, HOMEZ, HSD17B7, HSD17B7P2, IDH1, IDI1, IL17RD, IL21R, INSIG1, INSIG2, INTS6L, IPMK, ITGA2,
ITGB8, ITPR1, ITPR2, JAM2, KCTD11, KDM3A, KDM4B, KDM4C, KLHL24, KMT2E, LDHA, LDHAP7, LDLR, LGALS8, LIPG, LPCAT3, LPIN1, LSS, LXN, MAF, MARF1, MMAB, MNMIP1, MSMO1, MTHFR,
MVD, MVK, MXI1, NCR3LG1, NDRG1, NEK8, NEU1, NFATC4, NPC1, NSDHL, OGT, ORAI3, OSMR, P4HA1, PAN2, PBX1, PBXIP1, PDE5A, PDGFRB, PDK1, PFKFB3, PFKFB4, PGK1, PGM1, PGRMC2,
PHF21A, PIK3IP1, PIKFYVE, PLD1, PNISR, PNPLA3, PNRC1, POFUT4, POLI, PPFIA4, PPP1R3B, PPP1R3C, PRICKLE4, PRUNE2, RAB20, RAB26, RAB5B, RALGDS, RASSF4, RDH11, RFX7, RIOK3, RNF24, RNMT, RP11-61L23.2,
RSRP1, SAMD11, SAMTOR, SAT1, SATB1, SC5D, SCD, SDAD1P1, SEC14L2, SEC31B, SERPINA3, SERPINA5, SESN3, SHMT1, SLC1A1, SLC25A36, SLC26A6, SLC29A2, SLC2A12, SLC2A3, SLC2A5, SLC2A6, SLC35E1, SLC7A8, SMIM3,
SOX4, SPAG4, SPRY1, SQLE, SSPN, STARD4, STAT2, STC1, STON1, STXBP1, SV2A, SVIL, TBX3, TCAF2, TCP11L2, TEF, TENT5A, TICRR, TM7SF2, TMEM198B, TMEM41B, TMEM97, TNFSF9, TNIP1, TNKS,
TP53INP1, TP53INP2, TRIB2, TSC22D3, TSPYL2, TXNIP, USP54, VCAN, VLDLR, VPS13C, WBP2, WIPI1, WSB1, YEATS2, YPEL2, YPEL3, ZCCHC24, ZER1, ZFYVE1, ZHX2, ZNF160, ZNF292, ZNF385A, ZNF395, ZNF667

Down-regulated or lower (250):
ABHD11, ABHD17C, AC107983.4, ADAMTS15, ADORA2B, ADRB2, AEN, AHRR, AIMP2, ALDH1A3, ALDH1B1, ALYREF, AMOTL2, APEX2, ARL4D, ARPC5L, ARSJ, ATAD3B, ATP5MC1, ATP8B1, BAK1, BYSL, C19orf47, CCDC137, CCDC86,
CCN1, CCND1, CCND3, CCNE1, CCNQ, CCT5, CD274, CDC20, CDC25A, CDC42EP3, CDC45, CDCP1, CH507-9B2.5, CHAF1A, CISD3, CLN6, CNBP, CORO1C, CPT1A, CSK, CTPS1, CTSC, CTU2, DAGLB, DCTPP1,
DDX28, DHX37, DKK1, DNAJC9, DOK1, DPF1, DRAP1, DSEL, DUSP14, E2F1, E2F2, EFHD2, EFNB2, ELAC2, EXOSC3, F3, FAM167A, FAM222A, FANCE, FARSA, FGF5, FHL2, FJX1, FLAD1, FOSL1,
FST, G0S2, GADD45A, GADD45B, GATAD2A, GCLM, GDF6, GEMIN4, GEMIN5, GPAT3, GREM1, GRWD1, HAS3, HMBS, HMOX1, HNRNPAB, HNRNPF, IFRD2, IGFBP3, IMP4, INHBA, INPP5A, ITPRIP, JUN, KCNK6,
KLF2, KRTAP2-3, KTI12, LPAR1, LRRC59, LSM10, LTO1, MANEAL, MAP2K3, MARCHF4, MARS2, MAT2A, MCM3, MCM4, MEAK7, METTL1, MFSD2A, MGLL, MON1A, MRM1, MRPL12, MRPL36, MRTO4, MSTO1, MYBL2,
MYL9, MYPN, NCEH1, NFKBIB, NGF, NIP7, NIPAL4, NKX2-5, NOC4L, NOL6, NOP14, NOP16, NOP2, NOP56, NR4A1, NSUN2, NTMT1, NUBP1, NUP62, NXT1, ODC1, OXTR, PALM2AKAP2, PAM16, PDF,
PES1, PFDN2, PGAM5, PHF5A, PLD6, PLPP3, PMM2, POLR1C, POLR1E, POLR1G, POLR3H, POLR3K, POP7, PPAN, PPIF, PPM1G, PPRC1, PRMT6, PRPF19, PSMD11, PSMD9, PTDSS1, PTX3, PUS1, PVR,
PYCR3, RAD54L, RBM14, RFLNB, RGS20, RHOB, RMDN3, RPS26, RRM2, RRP1, RRP7A, RRP7BP, RRP9, RRS1, S1PR3, SCFD2, SCO2, SEMA7A, SENP3, SERPINB2, SERPINE1, SH2D5, SH3BP4, SLC16A14, SLC20A2,
SLC25A25, SLC39A3, SLC52A2, SLC5A6, SLX9, SNRPD3, SPOCD1, SRGN, SRSF1, SRSF7, SRXN1, STC2, TAGLN, TEAD4, TEDC2, THAP7, THBD, TIMM10, TIMM22, TIMM23, TIMM8A, TMEM109, TMEM158, TMEM185B, TMEM200B,
TNFRSF11A, TNFRSF21, TOE1, TOMM40, TRAPPC4, TRMT61A, TTLL12, TWNK, UBE2J2, UCK2, UFSP1, UHRF1, URB1, URB2, UTP4, WDR1, WDR3, WDR4, WDR46, WDR77, YRDC, YWHAH, ZMYND19, ZNF367, ZNF593

Set: Aneuploidy-Induced Stresses Limit Autophagic GSE60570 1
Study: GSE60570
